AC-56-ZV05_0.01uM
Homo sapiens, Harmonizome dataset NIBR DRUG-seq U2OS MoA Box Gene Expression Profiles

Dose=0.01uM, BAY-61-3606 free base, Syk Kinase Inhibitors targeting SYK (Novartis, 10200390)

Link: https://pubchem.ncbi.nlm.nih.gov/compound/10200390
Set type: drug perturbation
Association: gene-drug perturbation associations by differential expression of gene following drug perturbation
Measurement: gene expression by RNA-seq

Increased expression (9):
- FKBP1A (FKBP prolyl isomerase 1A)
- RPL37A (ribosomal protein L37a)
- C6orf58 (chromosome 6 open reading frame 58)
- RUVBL2 (RuvB like AAA ATPase 2)
- RPL36A-HNRNPH2 (RPL36A-HNRNPH2 readthrough)
- C12orf57 (chromosome 12 open reading frame 57)
- ROMO1 (reactive oxygen species modulator 1)
- RPL38 (ribosomal protein L38)
- FAU (FAU ubiquitin like and ribosomal protein S30 fusion)

Decreased expression (1):
COA4
